A549 AVAGACESTAT 100NM 24H
Homo sapiens, Enrichr library Sciplex Drug Perturbation Signatures 2025

Set type: genes differentially expressed after treatment with a drug or compound
Resource: https://jaspar.elixir.no/

Up-regulated or higher (498):
AAGAB, ABCC2, ABCG2, ABI2, ABL2, ABTB3, ACACA, ACLY, ACTN4, ADAM17, AGAP1, AGAP3, AIFM1, AKR1B10, AKR1C2, AKR1C3, ALDH1A1, ALDH3A1, ALDH3B1, AMBRA1, ANKFY1, ANKH, ANXA1, AOPEP, AP2S1,
ARB2A, AREG, ARFGEF2, ARHGAP11B, ARHGAP22, ARHGAP24, ARID1A, ARID4B, ARPC2, ARPC3, ASPH, ASPM, ASTN2, ASXL2, ATAD2, ATF6, ATG10, ATL3, ATP2A2, ATXN1, AUP1, AXL, BASP1, BAZ1B, BAZ2A,
BBX, BCAP31, BICD1, BLM, BLVRB, BOP1, BRI3BP, BSG, CADM2, CALM1, CALM2, CALR, CAPNS1, CASC3, CASK, CAVIN1, CBX5, CCND1, CCT5, CD151, CD58, CD81, CD99L2, CDC42BPA, CDK5RAP2,
CEMIP2, CENPF, CEP152, CEP290, CFAP44, CHCHD3, CHD3, CHD4, CHD6, CHN1, CLIP1, CLMN, CLTC, CMIP, CMSS1, COASY, COL26A1, COX6A1, CPLX2, CREB1, CSNK1G1, CTPS2, CTR9, CTSD, CUEDC1,
CUL2, CYRIB, DDX18, DDX6, DENND2B, DENND4B, DENR, DHX15, DHX29, DIAPH3, DIDO1, DIXDC1, DLG5, DNAJC1, DNMT3A, DSCAM, DST, ECT2, EEF2, EIF2AK4, EIF3A, EIF4A3, EIF4B, EIF4E, EIF4G1,
EIF5B, EIPR1, EMG1, EML4, EMSY, ENO1, EP400, EPB41L4A, EPHX1, ERBIN, ERLEC1, ESF1, ESRRA, EVC2, EXOC4, FANCD2, FARSB, FASTKD4, FAU, FBL, FBXO17, FDFT1, FKBP5, FLNA, FLNB,
FLVCR1, FOXN2, FTL, FXR1, FYCO1, G6PC3, GALNT10, GAPDH, GART, GCLC, GCN1, GLE1, GLG1, GLIS3, GNPDA1, GORASP2, GOT2, GPATCH2, GPC1, GSTP1, GTF2E2, GYS1, H2AZ1, HACD1, HACD3,
HECW1, HELLS, HIVEP1, HMG20A, HNRNPD, HNRNPR, HNRNPU, HP1BP3, HPS5, HSPH1, HUWE1, IARS1, IARS2, IKBIP, IL18, ILF3, ILRUN, IMPDH2, INHBB, INSIG1, INTS10, IQGAP1, IRAK1, IRS2, KAT6B,
KDM2A, KDM6A, KIF13A, KIF21A, KIF2A, KIF5B, KLHL20, KMT2A, KPNA3, KPNB1, KRT18, KRT7, KRT8, KRT81, KTN1, LAMA5, LAMB1, LASP1, LBR, LDHA, LDHB, LIMD1, LMNA, LOC112694756, LPCAT3,
LPIN1, LRBA, LRIF1, LRIG1, LRP8, LRPPRC, LRRC41, LRRK1, LSG1, MAGED1, MAP3K13, MAPKAP1, MARCHF7, MASTL, METAP2, METTL15, MICU1, MIS18BP1, MKI67, MLF2, MTCL2, MTFMT, MTR, MTRFR, MUSK,
MYBL2, MYCBP2, MYH9, MYO1B, MYO5A, MYO5C, MYOF, NAA15, NAA50, NAMPT, NAP1L4, NCAPD2, NCEH1, NDUFB4, NDUFS1, NEDD9, NEK9, NF1, NMRAL1, NMT2, NOP56, NOP58, NPLOC4, NPTN, NR5A2,
NR6A1, NUCB1, NUDT19, NUP153, NUP210, NUP62, OAZ1, P2RX4, P4HB, PA2G4, PALB2, PARP4, PCDHB16, PCED1B, PDE10A, PELI1, PFKFB3, PFN1, PGAP1, PGRMC2, PHACTR4, PHIP, PI4KA, PITRM1, PKM,
PKN2, PKP4, PLCH1, PLEC, PLEKHA7, PLSCR1, PNKP, POLA2, POLK, POLR1A, POLR2E, POLR2L, POTEF, PPFIA1, PPFIBP1, PPIB, PPP1R13B, PPP6R3, PRDX1, PRIM2, PRKCE, PRKCSH, PRKDC, PRMT1, PROC,
PROCR, PRPF40A, PRPSAP2, PSMA7, PSMC4, PSMD1, PSMD5, PTGR1, PTK2, PTPN14, PTPN3, PTPRG, PUM1, PUM3, R3HDM2, RAB10, RAB33B, RABGAP1, RABL6, RAD18, RBBP6, RBBP7, RBFOX3, RBM47, RBMS1,
RMND1, RNFT2, RNGTT, RNPS1, ROBO1, RPL14, RPL15, RPL23A, RPL30, RPL32, RPL36AL, RPL37A, RPL38, RPL7, RPL7A, RPL8, RPLP0, RPLP1, RPLP2, RPRD2, RPS11, RPS17, RPS2, RPS27A, RPS29,
RPS3, RPS4X, RPS5, RPS6, RRBP1, RRM2, RSL1D1, RSPO3, RUNX1, RUVBL2, RYBP, S100A6, SAAL1, SAMD4B, SATB2, SBF2, SCARB1, SCD, SDC1, SEC24C, SET, SFSWAP, SGPL1, SIPA1L3, SKIC3,
SLC25A46, SLC2A1, SLC31A1, SLC37A3, SLC38A10, SLC39A14, SLC67A1, SLC7A5, SLF1, SLTM, SMARCA5, SMIM44, SMYD3, SMYD4, SNRPB, SPATS2L, SPTBN1, SQSTM1, SRFBP1, SRGAP2, SRPK1, SRRM2, SS18L2, SSB, SSRP1,
STIL, STIM1, STK24, STX8, SUPT16H, SYMPK, TAF15, TALDO1, TAOK1, TASOR2, TBC1D17, TBC1D5, TEAD1, TEAD4, TEX10, TFDP2, THADA, TIMD4, TKT, TLE3, TLK1, TMSB10, TNPO3, TNRC6A, TNS3,
TOB1, TOP2A, TPD52, TPI1, TPM3, TPR, TPX2, TRA2A, TRAPPC12, TRIM9, TSPAN4, TSPAN5, TUBB, TUFM, TXNRD1, UBB, UBE2E2, UBE2H, UBE2R2, UBL4A, UBQLN1, UBR2, UGDH, UGGT2, UNK,
UPF2, URB1, UROS, USP1, USP48, VCAN, VIM, VSIG10, WDR59, WWP1, XPO6, XRCC5, XRCC6, YME1L1, YWHAE, ZBTB7A, ZC3H15, ZDHHC5, ZFHX3, ZMYND8, ZNF124, ZNF638, ZNF710

Down-regulated or lower (499):
ABCC3, ABCC4, ABHD3, ADAR, ADGRE5, ADGRG6, ADIPOR2, AFF4, AGFG1, AHCYL2, AKAP12, AKAP13, ALCAM, AMIGO2, ANK3, ANKRD26, ANXA13, APP, ARF4, ARHGAP21, ARHGAP26, ARHGAP5, ARHGEF28, ARID1B, ARID2,
ARID4A, ASAP1, ASPSCR1, ATE1, ATP11C, ATP1B1, ATP6V1A, AUTS2, AVL9, AVPI1, B4GALT1, B4GALT5, BCAS3, BICC1, BICRAL, BMPR1B, BNC2, BRWD1, BZW1, CA12, CACNA1D, CACNG8, CADPS2, CALCOCO2, CALU,
CAMK1D, CAMSAP2, CAPRIN1, CARMIL1, CATSPERB, CCDC57, CCDC88A, CCDC91, CD109, CD44, CD55, CDK19, CDR2, CEACAM6, CELF1, CEP170, CEP95, CERS6, CHD1, CHD9, CHPT1, CLDN2, CLINT1, CLIP2, CLIP4,
CLPTM1, CNTNAP3, CNTNAP3B, COG7, CP, CPPED1, CSGALNACT1, CSNK2A2, CSPP1, CTNNA1, CTSB, CUX1, CYP24A1, CYSTM1, DCBLD2, DDX46, DDX56, DENND4A, DHCR7, DHX8, DIP2B, DNAJC22, DOCK4, DOCK5, DPY19L1,
DSCAML1, DSG2, DSTN, DTX2, DYNC1H1, DZIP1, EGLN1, EHBP1, EIF2AK2, ELK4, ELL2, ELOF1, ELP3, EP300, EPB41L1, ERBB3, ERC2, ESCO1, ESYT2, ETFA, ETNK1, EXOC6B, FAM107B, FAM13A, FAM168A,
FAM171A1, FAM222B, FARS2, FBXO46, FCGBP, FCHSD2, FDPS, FERMT2, FEZ2, FGB, FGD6, FGFR1, FGG, FGL1, FHIT, FILIP1, FKBP10, FN1, FNBP4, FNDC3B, FOXK1, FOXN3, FOXP1, FRMD5, FSTL4,
GAN, GBE1, GCNT2, GDNF, GEN1, GFPT1, GGNBP2, GGT1, GIGYF2, GNAQ, GOLGA4, GON4L, GOSR1, GPATCH1, GPATCH2L, GPATCH8, GPCPD1, GPRC5A, GRAMD1B, HDLBP, HERC2, HGSNAT, HIP1, HIPK2, HLA-E,
HMMR, HSPA4, IBTK, IGFBP3, IGSF1, IL6ST, IMMP2L, INPP4B, IQGAP2, ITFG2, ITGB1, ITM2B, ITPRID2, IWS1, JUP, KANK1, KATNBL1, KATNIP, KIF3B, KLF12, KLF3, KPNA4, KPNA6, KRTAP11-1, KSR1,
KYNU, L2HGDH, LAPTM4B, LARGE1, LARP1, LGR4, LGSN, LIMCH1, LIMS1, LIN28B, LIN9, LINGO2, LONP2, LPGAT1, LRCH3, LRMDA, LRRFIP2, LTBP1, LUC7L, MACROD2, MAGT1, MAML3, MAN1B1, MAN2C1, MAPK6,
MBTD1, MDM2, MED13L, MEF2A, MESD, MFSD6, MICU2, MKLN1, MLLT3, MLPH, MORF4L1, MROH1, MRPL13, MRTFB, MSH3, MTCL1, MTDH, MTHFD1L, MTUS1, MUC5B, MYO1E, MZT2B, NBEA, NCOR1, NECTIN2,
NEDD4, NEDD4L, NEO1, NFAT5, NFIA, NINL, NIPBL, NLK, NOSTRIN, NPEPPS, NR3C1, NR4A2, NRCAM, NRDC, NRG1, NRP1, NSD2, NSMCE2, NUBPL, OSBPL10, OSBPL9, OSGIN2, PABPC1, PACS1, PAQR5,
PARN, PBX3, PCDH9, PCMT1, PCMTD1, PCSK6, PDE4D, PDIA3, PDK4, PDLIM5, PDS5A, PDSS2, PDZD8, PER2, PGK1, PGM2L1, PHACTR2, PHC3, PHF14, PHF21A, PIAS1, PIK3C2A, PIR, PITPNA, PLA2G4A,
PLCB1, PLD5, PLEKHA1, PLEKHA5, PLEKHB2, PLPP1, PLPP3, PLS3, PMEPA1, PMS1, POFUT4, PON2, PPP1R9A, PPP2R3C, PPP2R5E, PPP4R3A, PRICKLE2, PRKCA, PRNP, PRPF3, PRPF38B, PRRC2B, PSD3, PSMB5, PSMD11,
PSME4, PSMF1, PTGES3, PTGS2, PTPN12, PTPN4, PTPRF, PTPRM, QRICH1, RAB11FIP2, RAB1A, RAB3GAP2, RAB7A, RACK1, RAD51B, RALGAPA1, RANBP17, RAP1B, RAP1GAP2, RAPGEF2, RAPH1, RARS1, RASAL2, RASEF, RBM39,
RDH10, REEP3, REPS1, RERE, REV3L, RGS17, RHOBTB1, RHPN2, RICTOR, RIOK3, RIPK1, RNASE1, RNF145, RNF19A, RNF213, RNF217, RNF43, RPN2, RSL24D1, RSU1, RTN4, RUFY1, RUFY2, S100PBP, SCAF11,
SCAF8, SCAPER, SCMH1, SCN9A, SEC23A, SEC31A, SEMA3C, SENP5, SEPTIN6, SERPINA2, SESTD1, SETX, SF3B3, SGMS1, SH3D19, SH3KBP1, SH3PXD2A, SHANK2, SHLD2, SHTN1, SIDT1, SINHCAF, SIPA1L1, SLC12A2, SLC1A5,
SLC22A3, SLC25A2, SLC25A37, SLC2A13, SLC35F5, SLC38A1, SLC38A2, SLC6A6, SLC7A11, SLX4IP, SMG1, SMOX, SMURF1, SNX14, SP3, SPAG1, SPAG9, SPATS2, SPECC1, SPG7, SPIRE1, SRGAP1, SSR2, ST6GAL2, STRN3,
SUMO2, SVIL, SYNE2, SYT1, SZRD1, TACC2, TANC2, TANK, TAX1BP1, TBC1D8, TBCE, TC2N, TCF25, TFPI, THOC2, THRAP3, THSD4, THSD7A, TJP1, TLK2, TM4SF20, TMBIM6, TMC5, TMEM116, TMEM117,
TMEM41B, TMEM65, TMOD3, TNFSF15, TNRC18, TP63, TRERF1, TRIM37, TRIO, TSEN2, TTC19, TTC28, TTLL6, TXNDC15, UBE2D2, UBE2G1, UBE2K, UBR4, UBXN4, UIMC1, UPF3B, USP32, USP36, USP37, USP9X,
UVRAG, VDAC1, VPS54, WDR26, WDR35, WWOX, XIAP, XRCC4, YAP1, ZBTB20, ZFAND3, ZFAND6, ZFC3H1, ZFX, ZMYM2, ZMYM4, ZNF148, ZNF280D, ZNF438, ZNF609, ZNF618, ZNRF3, ZP3, ZSWIM5
